Organism: Homo sapiens
Source: KEA3, L1000FWD kinase drug targets library
Content: genes that change under drugs that target the kinase (L1000)

Genes (433):
GLS, IST1, CKAP4, CDO1, APOD, FGFR1, SRD5A1, KRT23, ROBO1, CDC42, CDKN1A, G0S2, GNA11, RBM14, CXCL10, CRISP3, SORBS2, BTBD3, HSPA8, SCG2, CSNK2A1, ADORA2B, ZDHHC7, LRRC17, CAV1,
ATG14, PDLIM5, EPS8, NXT1, CGRRF1, CTBP2, SERPINB9, SORD, ACADM, COL1A1, NRP1, GABPB1, MRPL18, MBTPS1, MEIS2, NCK1, GSPT2, ADGRG2, AQP1, YTHDF2, SLC35F2, GOLGA4, NCOA6, TFB1M, FHL2,
SETD5, SOD2, TCF21, DUSP1, NDEL1, DHCR7, CAB39, MYC, CRK, MBNL1, POSTN, JUNB, ABCC3, ILF3, RGS5, NUBP1, GLIPR1, SEPTIN9, UTP3, BPI, USP7, MYO6, MX1, PRSS8, STK24,
PLAU, TBX2, PLA2G2A, NNMT, HELZ, PRP4K, ADNP, COX7A1, PSMD11, TDO2, MEIS1, LCN2, PTGS1, PDGFRA, COLEC11, DYRK1A, LEF1, DAP, CDC25B, CPE, CTSZ, RNF6, PLBD1, ATXN1, CTCF,
LYPLA1, IER3, PMP22, SLC6A14, RYR1, CAMK2N1, MYH11, EIF4G1, TPM2, BHLHE40, GGCX, ENPP2, TBL1XR1, OPN3, LTBP1, NR4A1, EPHX1, SLC16A3, CADM1, BLVRA, CCNG2, SFN, ZBED2, AKAP12, TIAL1,
KLK5, PRG2, PTN, FASTKD5, HSPD1, ORM1, WDR6, TUSC3, SCAF8, S100A12, ZMYM2, KRT15, ORAI3, DDX3Y, ALDH6A1, TSPAN7, PLTP, SNRPB, EGFR, DNAJB1, HEG1, NRCAM, NSFL1C, DECR1, PCK1,
MYBPC1, MTSS1, SPTBN1, PUDP, COL18A1, KEAP1, USP22, CDH6, TIMM9, CCL4, PLPBP, LPP, TRIAP1, ZBTB16, RPS4Y1, PSD3, ATP1B1, SCD, ECM1, PRKAR1A, ANKRD27, RARRES1, PPP1R3C, COG2, CA12,
COL5A3, ABCF3, PRPF4, BAALC, F2RL1, DUSP6, RHOBTB3, C2CD5, DDC, PLS3, COL6A1, COL5A2, VTCN1, IMPA2, SST, KRT4, ITPR3, SLC16A2, SCAND1, KLHDC2, CREBBP, PRKCQ, IFITM1, CDS2, FST,
IL7R, IDS, ANXA1, AHCYL1, OVGP1, DRAM1, BUB3, RSU1, TGFB1, MKKS, MARCKSL1, DKK3, TMEM14A, EFHD1, EIF3B, PLVAP, PIK3R1, SAV1, PLEKHF2, ASCC3, SERPINA6, ADD3, CDKN1C, USP1, CRIP2,
FADS2, TENT5A, ERBB2, PRKCI, RGS2, IGHM, IGFBP7, FOXO3, ACP6, NUP43, TXNRD1, OSBPL10, SERPINB5, GLRX, ACKR3, CREB3L2, ATF3, SPP1, HLTF, PLAC8, PDIA3, ISG20, XPO1, DAD1, FOLH1,
NUP50, YTHDF1, UBE3A, EGR3, WTAP, IKZF1, RNMT, DHRS2, SEMA6A, RAE1, TRIM37, ANXA2, CFD, KBTBD2, ETV5, CETN2, GLOD4, PDE4B, TXLNA, WFDC2, ERLIN2, PUM1, CST3, CYFIP2, LRRC47,
PPIB, CYP3A4, TCIRG1, KRT17, ADO, GSTA4, SDC2, PTP4A1, KLF4, RAP2B, FAM162A, PAK6, SLC7A1, IL13RA2, CLTC, RAB14, SLC38A2, TRAPPC3, EGR1, MIA, PUM2, NR4A2, IGFBP5, LMO4, FGFBP1,
ABCA1, MDFIC, TCF4, CEACAM6, ZBED5, WLS, VAMP7, KRT81, TFAP2C, ARF6, PRKACB, PACSIN2, CCN1, CDK7, GPM6A, FGFR3, LHFPL2, PEA15, XIST, CDKN2A, CEACAM8, EXPH5, PCNA, CTNND2, HEATR1,
TBC1D4, CEP70, ADGRL2, TIPARP, ARHGEF3, MFAP5, CALD1, RRAS2, POLR1D, ID3, CLCA1, TRIP13, PRDX4, DCLK1, FBXL14, TBP, SORBS1, HOXA10, TSPAN3, DDR2, DUSP4, SAMSN1, MAOA, CTDSPL2, CXCL8,
STC1, TGFBR2, CD24, PCSK1, PMAIP1, ISG20L2, MMP9, IGFBP3, PFKL, GDF15, RAB4A, CKB, RPS11, WEE1, IRS2, SSR4, CCND2, PDGFA, INHBA, PLD3, EEF1D, BCHE, IQGAP1, TMX4, ALDH5A1,
VAPA, GABRP, REG3A, PHF20, ASXL1, TTC3, APLP1, ACBD3, FOXF1, MAP3K4, EFNB2, CTSC, THUMPD1, COL6A2, GADD45B, RBBP4, IL1R1, ZSCAN18, COG5, KRT6B, ACTA2, BLCAP, ARL4A, FEM1B, PANK2,
RPS27L, IMP3, CEMIP2, PSAT1, TRIM22, SIRPA, PRSS2, MFAP2, OLFM4, MPZL1, TLR2, TUBB6, DEFA4, SLC39A8, RBP1, SERPINE2, SLCO1B3, SMYD3, MAPK13, KRT14, SPON1, RBCK1, PUF60, UPK1B, CSRP2,
KRT7, ARMCX6, JUN, DDIT4, SOX17, SHANK2, WNT5A, RNF19B

Set: CDK1.CDK2.CDK4.CDK5.CDK6.CDK9 LJP001 MCF10A 24H:BRD-K13390322-001-02-2:10
